Gene list: AA-35-QK71_10uM
Species: Homo sapiens
Database: Harmonizome dataset NIBR DRUG-seq U2OS MoA Box Gene Expression Profiles
Description: Dose=10uM, Nepicastat, Dopamine-β-hydroxylase inhibitor targeting DBH (Novartis, 9796181)
Link: https://pubchem.ncbi.nlm.nih.gov/compound/9796181
Set type: drug perturbation
Association: gene-drug perturbation associations by differential expression of gene following drug perturbation
Measurement: gene expression by RNA-seq

Increased expression (1):
- INSL4 (insulin like 4)
